# PSMB1

Organism: Homo sapiens
Source: Harmonizome dataset LINCS L1000 CMAP CRISPR Knockout Consensus Signatures
Set type: gene perturbation
Association: gene-gene associations by differential expression of gene A following perturbation of gene B
Measurement: gene expression by L1000 assay

proteasome (prosome, macropain) subunit, beta type, 1. The proteasome is a multicatalytic proteinase complex with a highly ordered ring-shaped 20S core structure. The core structure is composed of 4 rings of 28 non-identical subunits; 2 rings are composed of 7 alpha subunits and 2 rings are composed of 7 beta subunits. Proteasomes are distributed throughout eukaryotic cells at a high concentration and cleave peptides in an ATP/ubiquitin-dependent process in a non-lysosomal pathway. An essential function of a modified proteasome, the immunoproteasome, is the processing of class I MHC peptides. This gene encodes a member of the proteasome B-type family, also known as the T1B family, that is a 20S core beta subunit. This gene is tightly linked to the TBP (TATA-binding protein) gene in human and in mouse, and is transcribed in the opposite orientation in both species. [provided by RefSeq, Jul 2008] (NCBI Entrez Gene Database, 5689)

Increased expression (250):
MLLT11, AKR1C3, AKR1C2, AKR1C1, LTF, NIBAN1, S100A9, S100A8, CLU, LGALS8, HMOX1, CXCL8, KDM3A, CGRRF1, CEACAM6, SCPEP1, CSTA, ME1, UCHL1, HSPB8, ABHD4, CD164, SLC6A8, BTG3, TUBA4A,
DEFA4, PROM1, IFRD1, TUBB2A, FRS2, ADM, PSMD2, DNAJB9, G0S2, ITGAM, MIR22HG, DNAJA3, CRYAB, NDRG1, GABARAPL1, MSRB1, AP1G1, CA2, HSPA1A, SCGB2A2, AQP3, GLRX, KDM6A, STAM, ALOX5AP,
GBE1, TNFSF10, NXT2, GCH1, SLC7A11, JMJD6, MT1M, WFS1, YPEL5, BLVRB, HBD, SRGN, GLA, EAPP, BPI, TRIB3, USP3, CLEC2B, MAN2A1, BAG3, MNDA, RMC1, NUCB2, ATF3, TXNDC9,
OSER1, EIF2AK3, TNFRSF25, COQ10B, NSDHL, LPAR6, SLC16A1, ARMCX3, TTC39A, CD55, PITRM1, PLBD1, SLC7A7, CEACAM1, NRIP3, KLHL21, FABP4, TIMP4, SORBS1, G6PD, IFNGR1, CIDEC, FASTKD5, ULK1, XIC,
B3GNT2, DDIT3, TMED5, SLC31A1, LOX, MARCHF6, TMEM41B, SLC22A5, PSMD12, KCTD9, TFDP2, NQO2, PGGHG, TENM1, CFB, UBA6, TSPYL2, DENND1B, EPHX1, PHTF1, GOLT1B, SFRP4, PPP1R15A, USP15, AZGP1,
NOSIP, CEACAM8, HSPA13, SOD2, MAP1LC3B, ELANE, GTF2B, ATP2C1, ITM2A, FEM1C, CXCL2, GHITM, TNFAIP6, ORC4, TARP, HMBOX1, CD58, RBM4, NFE2L1, PSMD14, SPAG9, AQP1, CASP7, CD2, CUL2,
PIR, MAP2K1, CLC, ANXA7, PLAUR, ATP1A2, CFD, MTUS1, PIP5K1A, OGA, SAR1B, DHX40, IL6ST, MS4A3, GCLM, WDR47, RNF103, CYBB, LAPTM5, MAN2B1, USP9X, GSTA1, TUFT1, IL2RG, COX7B,
SLC3A2, MPO, UFD1, HERPUD1, STK38L, ISCA1, ZNF394, HLA-DQA1, SH3YL1, SUCO, AGT, NAMPT, HSPA4L, FBN2, HBEGF, NPC1, GFPT1, PLEKHO1, GUSBP3, RIPK2, ALAS1, PFKFB3, P4HA1, PSME4, LCN2,
ABHD5, RNF11, BLMH, RSAD2, HSPA9, IDE, AK4, MCUR1, ZW10, CDH2, FAM53C, SEPTIN6, PSAP, MMP8, OSBPL11, MXI1, DNAJB2, SNX7, PPM1A, NDFIP1, MATN2, CHORDC1, RNASE3, SIRPA, BNIP3L,
MAPK6, PLIN2, PPP1R1A, TYROBP, RIT1, FAM13B, PCCB, SEC61A2, ANKRD12, NMB, EIF5, TNS1, MAOB, SLC2A5, LTB, ADIPOQ, ATP2B1, RNASE2, PRG2, IP6K2, ANKRD11, ZNF468, ALDH1A1, HOXB2, ASNS

Decreased expression (248):
CDCA4, RPS4Y1, IMPDH2, CDC20, MYBL1, IGFBP4, IRS2, IRS1, NT5E, CCNA2, TNS3, FEZ1, GREB1, KRT19, GAPDH, TFF1, MLPH, MYOF, HMGB2, UBE2C, BIRC5, RRS1, IFITM1, NUCKS1, NEK2,
PDGFRA, ZBED2, CRIP1, MRPL12, ID1, TM4SF1, RHOBTB3, SCEL, ENPP2, KRT7, AGR2, RBM3, ALDH1A3, TFAP2C, CDK1, TYRP1, PPP3CA, CCN2, SFRP1, DKK1, RAMP1, EIF1AY, FGFR3, WEE1, PLAT,
DLK1, PALLD, CDH1, PYCARD, CNDP2, ATIC, CLTA, ELOVL6, TSPAN4, DNPH1, MET, THY1, PTPRN2, AHNAK2, ERAP2, TOP2A, CHMP6, UTP14A, OXLD1, EFNB2, CUTA, NPM3, FST, CHN2, ACP5,
TIMM9, CLIC3, SATB2, GSTZ1, GALE, ID3, TGFB1I1, SLC25A13, IGFBP1, IGFBP6, SKP2, SIGMAR1, PLK1, LGR5, CIRBP, AURKA, E2F2, COL11A1, KIF20A, MAGEA3, FKBP11, PRAF2, PEX6, IFITM2, MRPL19,
AHNAK, ATP5MC2, MXRA8, ACTA1, CDC25B, MAD1L1, SERPINB6, BASP1, TMPRSS4, MAGEA12, CHMP2A, RARRES1, COA3, METRN, DPM3, MRPL24, AHCY, GEMIN6, SEPTIN11, ADO, AREG, TNNT1, ZNF217, BIK, TRAM2,
NR2F1, IFITM3, PNMA8A, PDLIM4, ZFP36L2, TNC, LOXL2, SNAI2, PODXL, PCGF2, TMA16, PDZRN3, CBR4, CLEC11A, SLC16A6, CDH11, NDN, LUM, CNR1, KLK10, MARCKSL1, HSPB1, COL4A3, ADGRE5, SUCLG2,
L1TD1, TPM1, NLRP2, TAX1BP3, BOP1, DUOX2, RNASEH2A, PPP2R5C, COL4A1, TRMT5, SH3BP4, SYT1, TFPI2, SERPINA6, CAD, ZDHHC4, PGLS, NUAK1, FZD5, THG1L, PLA2G7, SET, BUB3, SUV39H1, LSM6,
LGALS4, BRCA1, PDE4DIP, NTHL1, PRKDC, E2F5, IGF2BP3, JCHAIN, CRIP2, CNPY2, MRPS16, JADE2, ZNF185, CDC42EP3, ICMT, PMEL, CARHSP1, EIF3D, TUBB6, NES, SKIC8, TAPBP, CBX5, ARMCX2, NLE1,
ATP8A1, NIPSNAP1, MDK, TIMM13, ARHGAP22, ENO3, NME3, ST6GALNAC2, GRIA2, GMPR2, MYCL, EIF4B, MRPL20, EEF1D, PRR16, H2AC25, NUDT1, DDAH1, TRIB2, HMMR, FIS1, SERBP1, EZR, CYBA, MGMT,
STUB1, ALCAM, ZMIZ1, TRIP13, STON1, LAMB1, HSP90B2P, KIF4A, ABAT, ACTA2, PURA, HMGA2, CHMP4A, GSPT2, B9D1, APOLD1, PRDX4, UBE2S, SRD5A1, PRKCA, EPHB2, ATP5MJ, SEPTIN9

Link: https://ncbi.nlm.nih.gov/gene/5689
